# trimipramine-3004

Organism: Homo sapiens
Source: Harmonizome dataset CMAP Signatures of Differentially Expressed Genes for Small Molecules
Set type: small molecule perturbation
Association: gene-small molecule associations by differential expression of gene following small molecule perturbation
Measurement: gene expression by microarray

Increased expression (100):
- ABHD2 (abhydrolase domain containing 2, acylglycerol lipase)
- ACADS (acyl-CoA dehydrogenase short chain)
- ANO1 (anoctamin 1)
- ARHGDIA (Rho GDP dissociation inhibitor alpha)
- ASB1 (ankyrin repeat and SOCS box containing 1)
- AXL (AXL receptor tyrosine kinase)
- CA6 (carbonic anhydrase 6)
- CAMK4 (calcium/calmodulin dependent protein kinase IV)
- CCDC186 (coiled-coil domain containing 186)
- CCSER2 (coiled-coil serine rich protein 2)
- CDH10 (cadherin 10)
- CDK19 (cyclin dependent kinase 19)
- CHMP6 (charged multivesicular body protein 6)
- CR1 (complement C3b/C4b receptor 1 (Knops blood group))
- CRMP1 (collapsin response mediator protein 1)
- CXCL13 (C-X-C motif chemokine ligand 13)
- DAB2 (DAB adaptor protein 2)
- DGKE (diacylglycerol kinase epsilon)
- DUSP4 (dual specificity phosphatase 4)
- EGLN3 (egl-9 family hypoxia inducible factor 3)
- EHMT1 (euchromatic histone lysine methyltransferase 1)
- ENDOD1 (endonuclease domain containing 1)
- ENTPD7 (ectonucleoside triphosphate diphosphohydrolase 7)
- F7 (coagulation factor VII)
- FGF22 (fibroblast growth factor 22)
- FHL1 (four and a half LIM domains 1)
- FKBP1A (FKBP prolyl isomerase 1A)
- FLVCR2 (FLVCR choline and putative heme transporter 2)
- GAD2 (glutamate decarboxylase 2)
- GK3 (glycerol kinase 3)
- GLP1R (glucagon like peptide 1 receptor)
- GRIK1 (glutamate ionotropic receptor kainate type subunit 1)
- H2BC4 (H2B clustered histone 4)
- HERC4 (HECT and RLD domain containing E3 ubiquitin protein ligase 4)
- HIPK3 (homeodomain interacting protein kinase 3)
- HLA-F (major histocompatibility complex, class I, F)
- INCENP (inner centromere protein)
- KANSL1L (KAT8 regulatory NSL complex subunit 1 like)
- KCNAB1 (potassium voltage-gated channel subfamily A regulatory beta subunit 1)
- KCNJ14 (potassium inwardly rectifying channel subfamily J member 14)
- KLRG1 (killer cell lectin like receptor G1)
- KMT2A (lysine methyltransferase 2A)
- KRIT1 (KRIT1 ankyrin repeat containing)
- KRT23 (keratin 23)
- LILRA2 (leukocyte immunoglobulin like receptor A2)
- LILRA6 (leukocyte immunoglobulin like receptor A6)
- MAPKAPK5-AS1 (MAPKAPK5 antisense RNA 1)
- MCM3AP (minichromosome maintenance complex component 3 associated protein)
- MED15 (mediator complex subunit 15)
- MLXIP (MLX interacting protein)
- MS4A4A (membrane spanning 4-domains A4A)
- NCOR2 (nuclear receptor corepressor 2)
- NFKBIL1 (NFKB inhibitor like 1)
- NLRP1 (NLR family pyrin domain containing 1)
- NMT1 (N-myristoyltransferase 1)
- NUCB1 (nucleobindin 1)
- OLFM1 (olfactomedin 1)
- OLIG2 (oligodendrocyte transcription factor 2)
- OR7E47P (olfactory receptor family 7 subfamily E member 47 pseudogene)
- PAX5 (paired box 5)
- PBX2 (PBX homeobox 2)
- PCGF2 (polycomb group ring finger 2)
- PDE4DIP (phosphodiesterase 4D interacting protein)
- PDX1 (pancreatic and duodenal homeobox 1)
- PIGO (phosphatidylinositol glycan anchor biosynthesis class O)
- PORCN (porcupine O-acyltransferase)
- PRLR (prolactin receptor)
- PTGER3 (prostaglandin E receptor 3)
- PTGIS (prostaglandin I2 synthase)
- QKI (QKI, KH domain containing RNA binding)
- RALGAPA1 (Ral GTPase activating protein catalytic subunit alpha 1)
- RDX (radixin)
- RGS1 (regulator of G protein signaling 1)
- RNGTT (RNA guanylyltransferase and 5'-phosphatase)
- RRBP1 (ribosome binding protein 1)
- SFN (stratifin)
- SLAMF7 (SLAM family member 7)
- SLC12A8 (solute carrier family 12 member 8)
- SLC1A3 (solute carrier family 1 member 3)
- SLC37A1 (solute carrier family 37 member 1)
- SLC5A3 (solute carrier family 5 member 3)
- SLC7A2 (solute carrier family 7 member 2)
- SMAD1 (SMAD family member 1)
- SNCA (synuclein alpha)
- SNX13 (sorting nexin 13)
- SOX4 (SRY-box transcription factor 4)
- SPTBN1 (spectrin beta, non-erythrocytic 1)
- ST8SIA4 (ST8 alpha-N-acetyl-neuraminide alpha-2,8-sialyltransferase 4)
- TLK1 (tousled like kinase 1)
- TNFAIP1 (TNF alpha induced protein 1)
- TPM3 (tropomyosin 3)
- TPST1 (tyrosylprotein sulfotransferase 1)
- TRIM49 (tripartite motif containing 49)
- TRIP11 (thyroid hormone receptor interactor 11)
- TRPS1 (transcriptional repressor GATA binding 1)
- TUBA4B (tubulin alpha 4b)
- USP46 (ubiquitin specific peptidase 46)
- UTP14A (UTP14A small subunit processome component)
- ZNF500 (zinc finger protein 500)
- ZSCAN32 (zinc finger and SCAN domain containing 32)

Decreased expression (98):
FRS3 PBOV1 TRPC5 MUC6 SLC5A5 ZNF484 SLC3A1 GTF2H2B SFRP5 IQSEC2 H2AC13 EBF2 NPPB HOXB9 LTBP2 TTLL1 PRO2964 SRD5A2 SLC9A1 ZNF134 RAPGEFL1 NCS1 FRMPD1 APOC4 TMEM212
LOC100286895 SLC9A2 KHDRBS2 DDN TIMP2 RAB3A NMUR1 TPSB2 CELP FBXO40 STX1A WASF3 OSBP2 C1orf159 ABCG2 IRF2BP1 LY6D SCN10A PLAT KRT12 PCBP4 CENPO SCRT1 CASS4 CDK20
P2RY6 LEFTY2 RBFOX1 TANC2 NOL12 FBXL7 C8A SLC8B1 EYA3 PTPRS ARMCX4 CEP15 ANO2 MYH4 MRNIP MAGEF1 ZNF280A FAM106A CLDN3 BEST1 PPP1R2C ANKRD2 PRB3 AIM2 HDAC7
MUC2 GRPR DSPP RBM12B-AS1 TIAM2 FGF23 CCDC71 CLN6 PLOD1 CDHR2 JAM3 SCUBE3 HOXC10 CABP2 GBP2 PIP TCHH HOXD10 TNNT1 GPR35 GPC3 PRR4 EEIG1
